PARP1 (DataSet_03_354)
Homo sapiens, KnockTF

Method: differential expression after knockdown or knockout of a transcription factor or cofactor; direction is not given

Most changed genes, in the source's order (499):
MAB21L4, PARP1, ADH1B, ITGBL1, DAB1, HOXA11, PLEKHG1, DMD, FAM81B, ACMSD, KRT6B, CIITA, ROR2, ARC, CYP4F2, NPW, ESRG, APOBEC3H, NDP, SPEG, INHBC, REG4, TRDN, PTGS1, GRM1,
SLC44A5, ABCA13, LRGUK, TSPAN8, ADAM23, ATP8B3, CAPN14, SLC1A2, PTHLH, NTNG2, SLC5A1, GFI1, PHKG1, EID3, PTPRQ, CPNE4, CD96, DNAH12, EOMES, ZGLP1, PRLR, PDE4C, PAPLN, MAML2, SLC6A20,
RAET1E, SNORA5A, PATL2, CMTM2, TNS1, NR3C1, PTGER3, XDH, RGS2, NKX1-2, MC1R, CLDN1, LBP, OR2B6, ACP3, CCDC83, ESAM, OLIG1, RNLS, PRDM16, NPAS1, ALOX12B, UNC13C, PPP1R1C, PNLIPRP3,
STMN4, CMKLR2, FLRT2, IL1RN, SLAMF9, GBA3, AIFM3, SPRY4, ZNF843, AGT, TUBA1A, WNT2B, KLHL10, CYP4B1, IL31RA, GAD1, AMOTL1, PNMA6A, MT1F, C5orf46, RHCE, FER1L6, MAT1A, SYT1, NNT,
DAAM2, LOC100128164, AKR1B15, GHRLOS, PLIN1, HLX, TARP, FAM182A, TCIM, SERTAD4, DNAI4, COL3A1, ATOH7, LRRC69, BMP8A, SCN8A, RHOBTB1, PCDH15, KLHL32, UGT2B7, COL13A1, GAS2, H1-5, FBP1, LOC256880,
RFX6, PRELP, KLF1, SLC7A7, GAB3, TMEM37, GLT8D2, ABCA1, KCNJ13, SYDE1, DLL4, KIRREL1, SFTPD, UBASH3B, FIBCD1, NTF4, PLEKHH2, TGM3, CYCSP52, CUZD1, TAS2R20, MT1G, PAGE4, TNFRSF8, FAM13C,
FDX2, PGF, SALL4, P4HA3, AGR2, CCDC102B, SERPIND1, GLIPR1L1, SLC1A3, MSRB3, RAB9A, RSPH4A, AHRR, GUCY1A2, ABCA10, NPNT, GPD1, BMP4, DIO1, DIPK2B, CBLN2, SYT2, ECM1, ADAMTS15, CTNNA3,
CYP4F3, PLEKHG7, CALCRL, MUCL1, SHBG, CXCL10, CFAP300, DYNLT4, UGT8, ANGPTL4, KBTBD12, COL4A4, PRX, SYN2, BCAT1, APOE, TEX15, TNC, RAB31, SNORA55, SNORA71C, C4B, PTGES, CYP3A43, SLC35D2,
FBXO15, PTPN14, FAS, MBOAT4, HOXA6, EPB42, CARMIL3, S100A16, CPAMD8, PMP22, NTN1, RCSD1, TFF1, CUBN, SLC5A5, C16orf86, MT2A, CELF4, ARMH1, ELMOD1, VIL1, TMEM179, KSR1, L1TD1, SLC39A2,
SNORD12B, TAFA2, SLPI, TSNAXIP1, FAM133A, GCKR, S1PR3, MDP1, SLC6A16, ARG1, TTR, HOXB7, AKR1B10, TDRD9, NMI, DNAI3, NALCN, PLCE1, CPEB1, ANKRD31, FBP2, KCNMB4, AKR7A3, SPNS3, SNORD99,
BEST3, PLD6, MEGF10, CARTPT, DEGS2, TEKTIP1, SH2D6, RUNDC3B, GSTM2, MET, FBXO43, NEK7, ABI3BP, CRISPLD1, CFAP107, IGSF5, SEC31B, TPM2, DHRS2, PLAGL1, DOK7, C22orf15, SH3RF3, PHETA2, AGBL4,
WNT5A, RUNX1, RGS9, QPRT, SI, ASGR1, CRYM, BFSP1, KCNH6, MRO, BTLA, VWA5B1, HHLA1, DMRT1, ANGPT2, PHYHIP, CHSY3, DCDC1, SCG3, KLHL3, CNIH2, CD83, PPARGC1A, ABLIM2, COL24A1,
NT5C1B, GNG13, ADAM32, CLCF1, KIF26B, RPRML, APOM, SCUBE2, SLC16A10, CP, CYP17A1, FGL1, SYNPO2, GPR85, TMEM171, SCIN, FAM131B, NXF3, CYP4F12, LHFPL1, ZNF114, CNGB3, STXBP6, KLKB1, RGPD5,
TOX2, FXYD3, ARHGAP9, GAS2L3, ADCY10, SHMT2, PCA3, C6orf118, TMCC3, GBP1, APOBEC3D, LDLRAD1, RBM20, CACNA2D3, ZNF709, CNBD1, CEACAM22P, SOX11, FMR1-AS1, PDE4D, TULP1, CA4, C22orf42, RASAL3, FABP3,
AGXT, HFM1, SULF2, TIPE1, CD4, CNN3, RDH5, SNORD89, B3GNT9, CD302, KCNE4, CTTNBP2, TEX56P, BMX, DNAH9, SULT1A3, SNORD116-1, C5, LY96, REN, SLC37A2, TM4SF18, NRIP2, IL38, KRABD2,
FOXN3, CDH7, GABRA5, ACRV1, TGM6, IL12A, GALNT14, RELB, APOA1, SCN1B, SLITRK5, GPX2, PLCD4, PLD1, AKR1C2, MPIG6B, ADAM12, CSF2RB, LZTS1, TRPC1, MCHR2, AKR1C3, EGR3, LEAP2, TMEM121B,
BRDT, TMEM220, SNORD83A, ELAVL2, GEM, KCNK6, NTF3, CORIN, CDKL1, KRT6C, CNGA1, SLC4A10, CCDC160, GAL3ST4, SESN3, DOCK3, FCGRT, ESR2, SLC13A4, JAK3, HMOX1, TMEM139, CSRNP3, RNASE10, TENT5A,
KCNJ10, PDE6C, ZNF534, NOS3, KIF6, MGAT3, PTH1R, PCDHAC2, HMGCS2, AMIGO2, ALPL, NRBP2, NAV2, COL6A3, PCDHGB3, AKR1C1, LAMA1, H2BC11, STOM, FGA, GSDMD, PGR, PPM1E, SLC39A8, TM4SF1,
MAL2, WNT8B, DIO3, OOEP, SYNPO, C17orf58, CD177, DNAH7, PAX8, EPHA5, ANXA2, STARD9, MUC20, LPO, HDAC10, COL12A1, SIX2, CABP7, GPR35, ABCA12, TMEM217, ACSL4, COL9A3, F3, ZDHHC1,
PLAC1, MYO18A, CPM, DGKH, STAC, BARX1, LEKR1, ZNF876P, CNNM1, ENHO, ZNF860, RNF128, PPP1R14C, SGK2, S100A10, CLIP3, RTN2, RNF167, ZIC3, ZNF556, UCP3, DSEL, CYP2J2, HSPG2
